CPC006 SNGM 6H-trifluoperazine dihydrochloride-10.0
Homo sapiens, Enrichr library LINCS L1000 Chem Pert

Set type: genes differentially expressed after treatment with a drug or compound
Resource: https://clue.io/

Up-regulated or higher (72):
CLPX, ACAA2, ANKRD12, ACOX3, PTK2B, BRD3OS, CBLL1, FTSJ1, NR3C1, EP300, CD28, TMEM74B, RFNG, CD81, GNL3L, HBB, TRIM13, SMC1A, ABI3BP, BIK, ALDH7A1, APEH, CLTA, CDC45, ACSF2,
CCDC144A, RSU1, MBNL2, ATP2A3, ETHE1, CLDN7, SEC63, IFNA2, CYP39A1, ABCA6, HMOX1, CA14, MTHFD2, NKAPD1, CRAT, HAX1, KIF22, ZWINT, DICER1, CRLF1, DNAH3, FAH, ABCA5, ADCY9, IL13RA1,
CCND1, GAPDH, AHNAK, USP15, STK10, L1CAM, ITGA2B, ARID5B, KCNJ12, CDC14B, DTL, ATXN10, ETS1, GET1, PLS1, CENPN, BBLN, PHKA1, ABI2, BCL7B, DOCK9, DBI

Down-regulated or lower (78):
C6orf62, ADRB1, CDK7, GAL, ATF4, PRKACA, EIF4A1, AGFG2, PTCD1, ABI2, ARID3B, TOR1A, NFIB, CBLB, SIRT5, H1-1, NPAS2, RSRP1, CCDC85C, HSPG2, GAD1, MRPL24, RETREG2, CADM4, TAF6,
DVL3, CLSTN1, TCTN1, ADAM3A, HLA-F-AS1, HDAC6, DSCR4, DST, PTGS1, TRIB1, PSMC6, CA4, HMOX2, DHRS2, FST, HHEX, PVRIG, HSD17B12, COL8A1, AFF1, ZMYM2, TCEA2, DBR1, POLE2, GART,
CCNC, RPP38, NPAS1, CDKN1C, NALF2, CEP290, ASS1, GDF3, IPO13, TIMM9, GPRASP3, RASA1, CSTF1, CAPN10, TARBP1, BBIP1, ADCK2, GABRQ, DNAJC4, DNASE2, ZKSCAN4, PTK2B, CARHSP1, CASP2, PRDX6,
ACRV1, DCLK1, DPYD
